Set: CRCGN012_HEPG2_24H:K14
Species: Homo sapiens
Database: Harmonizome dataset Carcinogenome Chemical Perturbation Carcinogenicity Signatures
Description: a-1,2,3,4,5,6-hexachlorocyclohexane 20.2 um perturbation at 24 h in HEPG2 (Carcinogenome)
Set type: small molecule perturbation
Association: gene-small molecule perturbation associations by differential expression of gene following small molecule perturbation
Measurement: gene expression by L1000 assay

Increased expression (39):
NUDT9 TIAM1 CHMP6 CIAO3 CASP2 ABCC5 C2CD2 KLHL21 CSK NOTCH1 PRR15L E2F2 PFKL AMDHD2 VGLL4 NENF NOSIP CYCS GATA3 CEPT1 POLE TMEM208 WDR4 IKBKE DYRK3
HEBP1 VAMP5 SLC66A2 DHDDS ICAM1 TEDC2 DDX42 CHST2 RPS6KA1 PES1 RFNG ADM2 CCNF WASF2

Decreased expression (34):
- CCNB2 (cyclin B2)
- LDHD (lactate dehydrogenase D)
- CDC20 (cell division cycle 20)
- NT5DC2 (5'-nucleotidase domain containing 2)
- VAT1 (vesicle amine transport 1)
- PEG10 (paternally expressed 10)
- COG7 (component of oligomeric golgi complex 7)
- KDM3A (lysine demethylase 3A)
- ST6GALNAC2 (ST6 N-acetylgalactosaminide alpha-2,6-sialyltransferase 2)
- ARID5B (AT-rich interaction domain 5B)
- TSEN2 (tRNA splicing endonuclease subunit 2)
- CHMP4B (charged multivesicular body protein 4B)
- GNAS (GNAS complex locus)
- CCNB1 (cyclin B1)
- OXA1L (OXA1L mitochondrial inner membrane insertase)
- HMGCS1 (3-hydroxy-3-methylglutaryl-CoA synthase 1)
- CDC25B (cell division cycle 25B)
- FGFR4 (fibroblast growth factor receptor 4)
- TARBP1 (tRNA guanosine 2 -O-methyltransferase TARBP1)
- SNX11 (sorting nexin 11)
- ZMIZ1 (zinc finger MIZ-type containing 1)
- SLC7A5 (solute carrier family 7 member 5)
- ZW10 (zw10 kinetochore protein)
- HOXB13 (homeobox B13)
- EGF (epidermal growth factor)
- PDHX (pyruvate dehydrogenase complex component X)
- TGM4 (transglutaminase 4)
- MUC16 (mucin 16, cell surface associated)
- IFT70A (intraflagellar transport 70A)
- SLCO4C1 (solute carrier organic anion transporter family member 4C1)
- NRIP1 (nuclear receptor interacting protein 1)
- ALX1 (ALX homeobox 1)
- PKIG (cAMP-dependent protein kinase inhibitor gamma)
- THSD4 (thrombospondin type 1 domain containing 4)
